Set: Monuron 8800 rat GSE51163 sample 2463
Species: Rattus norvegicus
Database: Enrichr library Drug Perturbations from GEO
Study: GSE51163
Set type: genes differentially expressed after treatment with a drug or compound
Resource: http://www.ncbi.nlm.nih.gov/geo/

Up-regulated or higher (346):
Sec22c Ccdc134 Ube2w Fbxl4 Dguok Rnf14 Pcdh7 Tex52 Camta2 Osbpl6 Aamdc Map3k20 Helq Idua Nxpe4 Sgsm2 Slc68a1 Rhebl1 Stx16 Iqcb1 Ikzf2 LOC100912383 Krcc1 Uggt2 Met
Slc35a5 Plag1 Ttc17 Nars2 Ap3s1 Brme1 Lias Disp1 Slc7a5 Klhdc1 Tcea3 Cars1 Nupr1 Cth Cyp4f17 Brca1 Dzip3 Zfp612 Cyp2u1 Hint3 Fam13a Zfp451 Pask Arhgef9 Polr3f
Tasor Tinf2 Pacs2 Klhl7 Shprh Morc2 Dxo Zc3h8 Slc1a4 Gpr19 Otub2 Wdr5b Aasdh Fam76b Chd2 Abcg3l1 Cep70 Rbsn Tbc1d31 Klhl12 Adck2 Cptp Alg1 Cep152 Tmem53
Spice1 Secisbp2 Wdr19 Psat1 Golgb1 Irf3 Tmem209 C1qtnf5 Gja1 Pck2 Jdp2 Usp33 Kcnj14 Slc10a7 Siah2 Yipf2 Smarca1 Lama3 Herpud2 Ocrl Tbc1d1 Coq8b Mthfd2 Zfp202 Slc7a1
Tstd2 Ankrd28 Zxdc Pidd1 Slc3a2 Ctns Tsx Top3a Lats1 Sirt3 Sltm Nudt6 Fam120c Fignl1 Klhl8 Purg Cstf3 Dhtkd1 Bcat1 Kmt5c C1s Senp7 Caprin2 Samd9l Pwwp2a
LOC100911961 Bbs2 Fhl2 Supt3h Ankrd27 Piga Dctd Paxbp1 Dennd4a Them4 Cc2d2a Casd1 Ephx2 Cdip1 Myc Med9 Dgke Ercc6l2 Tmem198b Mecr Shld2 Zc3h6 Parpbp Oard1 Nhej1
Sert1 Dus2 Recql4 Setd2 Atf5 Ift81 Casp4 Ube3al1 Mier1 Rnf31 Arl14ep Thnsl2 RGD1306928 Cebpg Ccdc39 Haghl Sacs Mcm10 Arhgap39 Ice1 Nr1d2 Slc26a8 Rab6b Ift122 Tg
Nudt13 Khdrbs2 Gmppb Atf4 C5h1orf216 Plce1 Irak2 Uap1l1 Wwp2 Zer1 Cplane1 Timp3 Gramd1c Setmar Eif2ak3 Fut2 Chac1 Ccdc62 Rusf1 Dclre1b Opn3 Rc3h2 Slc7a11 Parp14 Vars2
Mdc1 Herpud1 Pcmtd1 Klhl5 Lrsam1 Abcc3 Phactr1 Ifrd1 Zranb3 Ptprq Smim19 Rnf213 Pls1 Slc16a13 Slc46a1 Cpped1 Mettl1 Trnp1 Aars1 Vps13c Zmym6 Hs1bp3 Phf7 Enox2 Wdcp
Palb2 Tia1 Eif4ebp3 Rhbdf2 Brca2 Nr1d1 Slc30a1 Snapc5 Zfp280d LOC100910396 Pigl Lyrm1 Mertk Tbc1d2b Slc6a9 Efna5 Dars2 Abca2 Suv39h2 Mbtd1 Zfp367 St7l Tulp4 Flot1 Thumpd2
Yars1 Acad11 Ift140 Eea1 Prmt6 C2cd3 Fbxw4 Mphosph8 Mus81 Fam167a Zbtb20 Rt1-ec2 Tbccd1 Rif1 Nmrk1 Asns Eid2b Hemk1 Pabir1 Nabp1 Sh2b2 Ctc1 Pde4dip Ift88 Lpp
Zfp692 Lcn2 Gpr155 Nek1 Nprl3 Grhl1 Slf2 Zkscan1 Slc38a9 LOC100912727 Prkaa2 Sesn2 Tmem260 Inhbe Myo9a Tafazzin Usp6nl Zswim3 Col12a1 Cdpf1 Ibtk Mdm4 Sec16b Aldh6a1 Arhgef10
Cep295 Mbd6 Cdca7 Atg10 LOC100910573 Acot13 Ankrd12 Nudt18 Slc33a1 Gid4 Xbp1 Smyd4 Styxl1 Tmco4 Fxr1 Mars1 Bod1l1 LOC100912074 Casp12 Abcd4 Dvl2 Ddit3 Zbtb6 Grik5 Wrn
Zfp62 Sema3b Dync2h1 Nme6 Szt2 Aplf Trib3 Fnip1 Itga8 Xpnpep3 LOC689836 Bphl Slc4a7 Zzz3 Prkd3 Epha7 Gpcpd1 Slc22a17 Helz2 Invs Tmcc2

Down-regulated or lower (254):
Bdh1, Nsdhl, Eci2, Zfand2a, Phlda2, C13h2orf76, Dhcr24, Pafah1b3, Aacs, Zfp608, Mcrs1, Sh3rf1, Vtcn1, Ak4, Ebp, Zfp758, Gon7, Dennd2d, Fdft1, Tgfa, LOC100365118, Sorcs2, Snta1, Tslp, Sc5d,
Tnfrsf25, Trex1, Pank3, Ndn, Mturn, Msmo1, Btg2, Dhodh, LOC691692, Ripk3, Jmjd6, Insig1, LOC100363987, Mylk, Duox2, Tst, Prm3, Sqle, Wnt4, Clmb, Lss, Dap, Arg1, Mtfp1, Ggact,
Krt10, Fads2, Stard10, Borcs7, Ropn1l, Them7, Rcor2, Nampt, Hspb8, Gtf3c1, Ypel2, Cdca7l, Prr15l, HIST1H3F, Ndrg4, Hsd17b7, Tent5c, Tp53inp1, Glul, FAM213A, Erg28, Clspn, Clec2d, Hapln3, Wdr4,
Pcyt2, Pxmp4, Medag, Hmgcs1, S100a3, Chst10, Rnf113a1, Pfn2, Pgm1, Slc2a1, Fasn, Fdxr, Apex2, Ino80c, Wfdc6a, C1qtnf1, Pcdh1, Dhcr7, Slc43a2, Morn4, Homez, Gpr173, Cited1, Ankrd34a, Padi3,
Cotl1, Msra, Pfkl, Cldn15, LOC100365715, Pikfyve, C1galt1, Ttyh2, Tchh, Cxcl13, Osgin1, Cers4, Scn1b, Col6a5, Stard4, Tmem45a, Tlcd1, Csrp2, Coa7, Gprin1, Aldoc, Gfod2, Arl4d, Eva1a, Dhrs3,
Ptrhd1, Pdxkl1, Tm7sf2, Sigmar1, Poc1a, Rbp1, Dact2, Sntg2, Nherf1, Elp6, LOC100365770, Mtf1, Mvk, Alg13, Lbh, Dedd2, Ubap2l-ps1, Ankrd37, Mx2, Acly, Hspb2, Txnip, Junb, Ccdc12, Pdk1,
Tor4a, Hoxd10, Gbp2, Asb12, Urm1, Gtf2e1, Celsr2, Idi1, Prps1l3, Fdps, Fam180a, Bnip3, Rabep2, Isg15, Phlda1, Nkain1, Tgif2, Tgfbr2, Mgp, Atad3a, Hist1h2af, Rragd, Plcd1, Fads1, Pmp22,
Mvd, Lfng, Rom1, Armc5, Rwdd2a, Bbln, Ddah2, Hes6, Arrdc4, LOC683034, Pex39, Ccn5, Eomes, Ninl, Cyp51, Adamts1, Ptrh2, Slc25a38, Rab17, Mgst1, Slc25a1, Dusp1, Endog, LOC100359995, Cd80,
Kcnmb4, S100a13, Gch1, Pimreg, Gchfr, Snn, Hexim2, Ak1, Nfkbie, Acat2, Tmem170b, LOC690734, Ang, Pik3r1, Adamts4, Pinlyp, Ldlr, Mr1, Elovl6, Slc66a2, Ccno, Acss2, Nrn1, Socs3, S1pr5,
Trmt10a, Lcp1, Cyp1a1, Drc4, Cyp1b1, Gale, Dnm2, Lypd8, Kbtbd3, Akr1b15, Tmem71, Higd1a, Cdc42ep2, Myl4, Elovl5, Opa3, Fahd1, Rbm14, Slc10a4, Ube3d, Hmgcr, Pik3r3, Arrdc2, Syne3, Hk2,
Wfdc2, Fbxo27, Ndufa7, Narf
